Organism: Homo sapiens
Source: CM4AI KOLF21J CRISPRi Gene Perturbation Atlas, Harmonizome

Up-regulated genes (217):
DOK7, RNF169, KCNK9, TREX2, PI16, EPHX1, PMP2, BRDT, LAMB4, OGFOD1, LYZ, PRSS33, GREP1, SPATA31H1, TTR, COMP, FAM240A, ADRA1B, NKX6-3, KHDC3L, APOBEC3H, SCAPER, TEX48, LRRC61, USP50,
TGM1, LOC122526780, SLC25A11, C10orf53, DUSP29, TSPAN16, FGF21, SMIM35, TBPL2, TAS2R50, ABCA13, MIP, EZHIP, PAX5, RGS13, VPS37A, NEXN, FOXE1, CPLX1, CBY2, CCNO, SVOP, TAS2R30, PSKH2, CELF5,
ADAT3, OR2B11, RPAIN, TVP23A, GPR150, KCNE1, AZU1, P2RY13, ENPP6, CLRN1, NUP98, ICAM2, CTRC, OR52P1, PBX4, PARK7, ROM1, RHCG, SIGLECL1, NUP214, ALX4, MTNR1B, CRYGA, SGCA, SLC8A3,
CCDC87, ANKRD55, KLK4, MUC20, MTMR11, SLC52A1, MX2, MR1, TAOK3, DHX58, BDKRB1, ALKAL1, IFNK, BCL2A1, NUDT17, GCNT3, NPFF, BFSP2, H4C15, C14orf180, BHLHA15, IFITM10, SEM1, LYZL1, NR0B1,
MEP1A, CXCR2, VSIR, SIRPB1, MB, MYOD1, CHRNA2, SLC17A1, CIMIP5, CLEC14A, CER1, CCDC27, MKRN3, SERPINB5, CCDC166, SH3RF2, ULBP3, SAMD15, C9orf57, PCDHGB3, FCER1G, ACSM1, THSD8, OASL, AMER1,
FANCA, OR51B5, IFITM5, NVL, DBH, FN3K, RPL13A, ABCG4, MEGF10-DT, SDR16C5, ACRBP, DEFB134, RTL5, CARNS1, OR13A1, RASSF6, CD1D, FAM9B, GIMAP4, LSP1, GAREM2, PAGE4, MS4A15, TM2D2, DPRX,
ASMT, OR56A4, MRLN, CBFA2T3, DNASE2B, DUSP9, IGFL4, KMT2C, FLNB, PXT1, HSD3B7, RLBP1, AHSG, ZBTB11, NAPSA, IL1R1, SFT2D3, MAB21L2, GABRR1, TLCD2, NNMT, NFILZ, CHCHD2, PAX9, AREG,
ERLN, IQGAP2, CCR6, RFPL3, WDR31, DKK2, ORM2, DLK1, TCAF2, ERICH6B, OLIG2, BLOC1S1, CNNM4, CFAP126, ERICH6, CCDC185, ANO3, NBPF1, MYZAP, TDRD1, KCNA6, OR51I2, MPIG6B, MIF, RFX6,
FSCN2, CD300LF, CLEC19A, PPP3CC, INSM1, GPT, LOC114841035, CHRNA3, APOBEC1, BCL2L15, LDHD, H2BK1, CEACAM20, NFKBIA, SYT12, MOS, GLUD2

Silenced gene: AP4B1
